Set: BRD-K64890080_BI-2536_A375_24_h_1.11_um
Species: Homo sapiens
Database: Harmonizome dataset LINCS L1000 CMAP Signatures of Differentially Expressed Genes for Small Molecules
Set type: small molecule perturbation
Association: gene-small molecule associations by differential expression of gene following small molecule perturbation
Measurement: gene expression by L1000 assay

Increased expression (97):
H2BC5, TLE1, MAN1A1, EEF1A2, UCP2, ACKR3, SLC25A4, PALMD, H2BC7, DHCR7, AKR1C1, MATN2, SCD, ALDH2, CLGN, ANXA3, PIK3R3, ATP6V0D1, H2BC4, CCNG2, H2BC21, CLU, MEST, PSAP, NEB,
CTH, ATF3, ZFP36, MACF1, BBLN, NPC1, HGD, GREB1, CAV2, MAP1LC3B, H2AC6, KLF4, H4C8, H1-2, KDM3A, LGMN, BNIP3L, NFIL3, GSTM3, UCHL1, PRKAR2B, IDI1, JAK1, MTSS1, CDKN1A,
STXBP1, VDAC1, AKR1B10, DUSP1, 1060P11.3, CDS1, PPP2R5A, LEF1, SOX9, GABRE, PLK2, H2BC12, SPTSSA, H2BC9, SERPINA5, WIPI1, PEG10, AACS, H2BC12L, ID2, OSR2, IDH1, INSIG1, ASS1, GLCE,
STK38, LCN2, VLDLR, HMOX1, EPHX1, CD55, ME1, H2BC6, SQSTM1, SIK1, OPN3, MYO1B, EZR, ETV5, H3C10, CDKN1C, RBP1, MYO6, G6PD, IER5, MTUS1, NDRG1

Decreased expression (67):
ALDH1A3, AMD1, AQP3, ARHGDIB, ARMCX6, ATF1, CCNA2, CCNE2, CD74, CDC20, CDC45, COL4A1, COL4A2, CXCL14, EMG1, ERBB3, FST, GINS1, GPX1, GYPC, HLA-DMA, HLA-DPA1, HLA-DRA, HOXB7, ICAM3,
IFITM3, IFRD2, IGFBP7, INHBA, JADE2, KRT18, LMNB1, MAP7, MCM5, MCM6, MOK, MRPL15, NNMT, PCLAF, POLE2, POSTN, PSMD10, PYCR1, RAB13, RFC2, RFC4, RFTN1, S100A2, SEPHS1, SERPING1,
SINHCAF, SLC26A2, SLC27A2, SNRPB2, SNX10, SORBS3, SPARC, SRC, SRI, THBS2, TIMP3, TIPIN, TLR4, TMEM97, TRIP13, UTP14A, VCAN
